# CPC020 PC3 6H-evista-10.0

Organism: Homo sapiens
Source: Enrichr library LINCS L1000 Chem Pert
Set type: genes differentially expressed after treatment with a drug or compound
Resource: https://clue.io/

Up-regulated or higher (17):
DSCR4, DLEC1, DCAF11, CASKIN2, CHRDL1, EP300, GNB5, TLCD3A, CD81, APOE, APIP, CLN3, ANKRD12, DYNC2LI1, CACYBP, NOTCH1, ABCA5

Down-regulated or lower (5):
- ADA (adenosine deaminase)
- CENPS (centromere protein S)
- IL16 (interleukin 16)
- OXA1L (OXA1L mitochondrial inner membrane insertase)
- TAFAZZIN (tafazzin, phospholipid-lysophospholipid transacylase)
